# tretinoin-6971

Organism: Homo sapiens
Source: Harmonizome dataset CMAP Signatures of Differentially Expressed Genes for Small Molecules
Set type: small molecule perturbation
Association: gene-small molecule associations by differential expression of gene following small molecule perturbation
Measurement: gene expression by microarray

Increased expression (100):
- EPAS1 (endothelial PAS domain protein 1)
- IGFBP3 (insulin like growth factor binding protein 3)
- TRIM31 (tripartite motif containing 31)
- RGS16 (regulator of G protein signaling 16)
- SCNN1A (sodium channel epithelial 1 subunit alpha)
- ESR2 (estrogen receptor 2)
- HOXB2 (homeobox B2)
- IRF1 (interferon regulatory factor 1)
- OTULINL (OTU deubiquitinase with linear linkage specificity like)
- TCP11L1 (t-complex 11 like 1)
- ZHX3 (zinc fingers and homeoboxes 3)
- HOXA1 (homeobox A1)
- ALDH1A3 (aldehyde dehydrogenase 1 family member A3)
- SOX9 (SRY-box transcription factor 9)
- SELL (selectin L)
- CLMN (calmin)
- SIK1 (salt inducible kinase 1)
- BTG2 (BTG anti-proliferation factor 2)
- IGHA1 (immunoglobulin heavy constant alpha 1)
- AAGAB (alpha and gamma adaptin binding protein)
- DHRS2 (dehydrogenase/reductase 2)
- NEDD9 (neural precursor cell expressed, developmentally down-regulated 9)
- HOXA4 (homeobox A4)
- ELF3 (E74 like ETS transcription factor 3)
- TLE1 (TLE family member 1, transcriptional corepressor)
- SLC25A37 (solute carrier family 25 member 37)
- ARRB1 (arrestin beta 1)
- SIRT3 (sirtuin 3)
- STX7 (syntaxin 7)
- TUBA3C (tubulin alpha 3c)
- ARHGDIB (Rho GDP dissociation inhibitor beta)
- BDKRB2 (bradykinin receptor B2)
- NACA2 (nascent polypeptide associated complex subunit alpha 2)
- SKAP2 (src kinase associated phosphoprotein 2)
- EFNA3 (ephrin A3)
- SLC35C1 (solute carrier family 35 member C1)
- SIGLEC15 (sialic acid binding Ig like lectin 15)
- PTGES (prostaglandin E synthase)
- PTGS1 (prostaglandin-endoperoxide synthase 1)
- TMPRSS4 (transmembrane serine protease 4)
- PLA2G10 (phospholipase A2 group X)
- MYL4 (myosin light chain 4)
- ROM1 (retinal outer segment membrane protein 1)
- FAM174B (family with sequence similarity 174 member B)
- SIX1 (SIX homeobox 1)
- FBRS (fibrosin)
- TRAPPC14 (trafficking protein particle complex subunit 14)
- RGS2 (regulator of G protein signaling 2)
- SAP30 (Sin3A associated protein 30)
- HOXC10 (homeobox C10)
- AMPH (amphiphysin)
- HCAR3 (hydroxycarboxylic acid receptor 3)
- ALDH3B1 (aldehyde dehydrogenase 3 family member B1)
- PHLDA1 (pleckstrin homology like domain family A member 1)
- GDPD5 (glycerophosphodiester phosphodiesterase domain containing 5)
- TGM2 (transglutaminase 2)
- CYP26B1 (cytochrome P450 family 26 subfamily B member 1)
- FAM30A (family with sequence similarity 30 member A)
- PRR5 (proline rich 5)
- KLK6 (kallikrein related peptidase 6)
- FGF4 (fibroblast growth factor 4)
- CSTA (cystatin A)
- TGFBI (transforming growth factor beta induced)
- ID1 (inhibitor of DNA binding 1)
- SUGP1 (SURP and G-patch domain containing 1)
- ZNF609 (zinc finger protein 609)
- SAT1 (spermidine/spermine N1-acetyltransferase 1)
- PRKCD (protein kinase C delta)
- DCLK2 (doublecortin like kinase 2)
- CRISPLD2 (cysteine rich secretory protein LCCL domain containing 2)
- ESR1 (estrogen receptor 1)
- IGHG1 (immunoglobulin heavy constant gamma 1 (G1m marker))
- BCL3 (BCL3 transcription coactivator)
- HOXA5 (homeobox A5)
- CDH5 (cadherin 5)
- HOXC13 (homeobox C13)
- CYP26A1 (cytochrome P450 family 26 subfamily A member 1)
- RPLP2 (ribosomal protein lateral stalk subunit P2)
- LONP2 (lon peptidase 2, peroxisomal)
- DLX2 (distal-less homeobox 2)
- MAP4 (microtubule associated protein 4)
- ZNF419 (zinc finger protein 419)
- TNFAIP2 (TNF alpha induced protein 2)
- SLC22A5 (solute carrier family 22 member 5)
- PDE4DIP (phosphodiesterase 4D interacting protein)
- RAB11B (RAB11B, member RAS oncogene family)
- ZNF16 (zinc finger protein 16)
- NANS (N-acetylneuraminate synthase)
- OTUB2 (OTU deubiquitinase, ubiquitin aldehyde binding 2)
- AGPAT3 (1-acylglycerol-3-phosphate O-acyltransferase 3)
- AOAH (acyloxyacyl hydrolase)
- DLK2 (delta like non-canonical Notch ligand 2)
- DHRS3 (dehydrogenase/reductase 3)
- TMPRSS2 (transmembrane serine protease 2)
- SLC22A4 (solute carrier family 22 member 4)
- PDE3B (phosphodiesterase 3B)
- PFKFB3 (6-phosphofructo-2-kinase/fructose-2,6-biphosphatase 3)
- ITPR1 (inositol 1,4,5-trisphosphate receptor type 1)
- TSC22D3 (TSC22 domain family member 3)
- KRT15 (keratin 15)

Decreased expression (99):
SMPDL3A, MLLT11, KATNIP, ATAD3A, TULP4, CISH, EFHD1, ZNF668, KLHL12, LCP1, RECQL4, ARHGEF3, AMIGO2, PAFAH1B2, SHARPIN, NR1H2, LOC100287590, PAQR4, NADSYN1, GRAMD2B, RPS6KA4, ITGA2, MYLIP, HS1BP3, CEBPA,
GPRC5C, SLC35H1, IRF2, MICB, MACROH2A2, UBQLN4, SGK1, THAP7, DNAL4, ARHGEF5, STX5, STAG3, CCDC15, C10orf88, MAMLD1, MYL12A, XYLT2, RAPGEFL1, PPP1R13L, ARHGAP11A, RBM41, PMP22, NES, PMM1, GMIP,
MMP9, TEDC2, MAGEF1, C3orf52, SLC6A14, PSME3IP1, MXD3, ZNF586, AGBL5, NPY1R, ZNF14, CCDC25, CLSPN, MTARC1, DDIT3, C1orf115, TRPS1, SLC25A40, GNA12, SLC2A10, CALHM2, SIGIRR, FKBP10, PCF11, ZNF408,
ZFP30, GHR, PGAP6, CYBC1, OGFRL1, NXN, ZNF143, CGREF1, SCAMP4, FSD1, MAFB, SPIDR, AMOTL2, FAM222B, LINC00115, CYP20A1, EGR3, IGSF3, GSTT1, MSX1, C1orf56, PTPN13, TRMU, ANKRD36B
